Set: AA-79-SX47_0.1uM
Species: Homo sapiens
Database: Harmonizome dataset NIBR DRUG-seq U2OS MoA Box Gene Expression Profiles
Description: Dose=0.1uM, 4-[[4-(4-Chlorophenyl)-2-thiazolyl]amino]phenol, Apoptosis Inducers;Sphingosine Kinase Inhibitors targeting VCP, DEGS1, SPHK1, SPHK2 (Novartis, 753704)
Link: https://pubchem.ncbi.nlm.nih.gov/compound/753704
Set type: drug perturbation
Association: gene-drug perturbation associations by differential expression of gene following drug perturbation
Measurement: gene expression by RNA-seq

Increased expression (49):
- RRP9 (ribosomal RNA processing 9, U3 small nucleolar RNA binding protein)
- MYL6 (myosin light chain 6)
- COX8A (cytochrome c oxidase subunit 8A)
- VPS72 (vacuolar protein sorting 72 homolog)
- SLC52A2 (solute carrier family 52 member 2)
- PMEPA1 (prostate transmembrane protein, androgen induced 1)
- UBE2C (ubiquitin conjugating enzyme E2 C)
- TUFM (Tu translation elongation factor, mitochondrial)
- EIF5AL1 (eukaryotic translation initiation factor 5A like 1)
- MAPKAPK2 (MAPK activated protein kinase 2)
- HYAL2 (hyaluronidase 2)
- SNRPB (small nuclear ribonucleoprotein polypeptides B and B1)
- SMAD5 (SMAD family member 5)
- IRAK1 (interleukin 1 receptor associated kinase 1)
- FAM174C (family with sequence similarity 174 member C)
- PRPF8 (pre-mRNA processing factor 8)
- ABHD14B (abhydrolase domain containing 14B)
- RELA (RELA proto-oncogene, NF-kB subunit)
- UBA1 (ubiquitin like modifier activating enzyme 1)
- BOP1 (BOP1 ribosomal biogenesis factor)
- SLC3A2 (solute carrier family 3 member 2)
- ARF1 (ARF GTPase 1)
- MAGED4B (MAGE family member D4B)
- USH1C (USH1 protein network component harmonin)
- PPP4C (protein phosphatase 4 catalytic subunit)
- ANXA11 (annexin A11)
- CD81 (CD81 molecule)
- MAGED2 (MAGE family member D2)
- ABHD16A (abhydrolase domain containing 16A, phospholipase)
- MTLN (mitoregulin)
- CCDC137 (coiled-coil domain containing 137)
- RPL37A (ribosomal protein L37a)
- TUBB (tubulin beta class I)
- MOGS (mannosyl-oligosaccharide glucosidase)
- FZR1 (fizzy and cell division cycle 20 related 1)
- CALR (calreticulin)
- CLU (clusterin)
- TMEM258 (transmembrane protein 258)
- KRT17 (keratin 17)
- DCXR (dicarbonyl and L-xylulose reductase)
- HLA-A (major histocompatibility complex, class I, A)
- KRT80 (keratin 80)
- TSSC4 (tumor suppressing subtransferable candidate 4)
- SPATA20 (spermatogenesis associated 20)
- CENPM (centromere protein M)
- PLPP2 (phospholipid phosphatase 2)
- ATP13A2 (ATPase cation transporting 13A2)
- NFATC2IP (nuclear factor of activated T cells 2 interacting protein)
- RPL18 (ribosomal protein L18)

Decreased expression (169):
ARL6IP5, RPL23, RPL11, CAPZA1, MAPK9, RAB5IF, RPS4X, PRIM2, RPL5, LRRC37B, CDCA2, HMGB1, RPL32, DONSON, RPL7, RPL4, TYMS, RPS8, MTMR12, MED20, RPS24, TIMM8B, PPIH, TSEN2, BIRC5,
UBE2V2, EPOR, UQCRC2, RAD23B, NFKBIA, RRM2B, YWHAQ, HDGFL3, EIF1, PPP2R5A, DERA, RPL6, POLG2, FAR1, OGA, CLPTM1L, SEC63, RPL9, CHD1, EEF1D, RPS23, RPS12, RPL27A, GCLC, MAGEA1,
MATR3, C1QBP, RAB11FIP3, SND1, PSMD9, CUL4B, TPT1, PCLAF, WTAP, RPS27A, NBEAL1, STMN1, CDK1, EIF5A2, PHACTR2, UBE2G2, EFCAB14, MKRN1, PAGE2, MCUR1, LOX, TIMM9, LTA4H, MAGOHB, TMX1,
AGGF1, VDAC1, ESD, FKBP3, JAZF1, DEDD2, CATSPERH, LANCL2, NUP50, ZCCHC17, SBDS, PCF11, RRAS2, CDKN3, PPP1R2, NUDCD1, ZNF84, RPL26, ADNP, CDK2AP1, HACD1, CHMP7, RSL24D1, RPS3A, LDLRAD4,
BTBD3, FTH1, SFRP1, PKNOX1, PXMP2, POP5, SMARCA5, BAG2, MANBAL, BMP5, SRSF3, NLRP4, LETMD1, STXBP6, SFMBT1, TSPYL5, GABARAPL2, PRKD3, MORF4L2, RRM2, TATDN1, CISD1, TERF2, IARS2, JPT1,
UBASH3B, UBE2J1, SCGB1D1, KIF24, CFAP36, CD9, TOMM20, CHST6, RPS20, PCOLCE2, OSBPL8, PSMC6, SFT2D3, ZNF516, SNX12, UBP1, RPS13, ERVK3-1, NDUFA12, FUNDC1, MND1, ZNF260, GNPAT, MAP3K4, PRR3,
VPS52, TMSB10, CALM2, TMEM237, BEST1, CDKN2C, TPM1, CBLL1, NUBP2, EIF4EBP2, TM4SF1, UQCRFS1, PPP2CB, C5orf63, MACF1, RPS6KB1, GTF3A, HSPA13, FBRSL1
